Organism: Homo sapiens
Source: Enrichr library LINCS L1000 Chem Pert
Set type: genes differentially expressed after treatment with a drug or compound
Resource: https://clue.io/

Up-regulated or higher (31):
AGR2, AMIGO2, ATP6V0E1, C2CD5, COPS7A, CYP1B1, DPYSL2, EMP1, EPHB2, HNMT, LDHB, MACROH2A1, MEF2C, MGLL, MYBPC1, NR3C1, PLA2G2A, PPARG, PPIC, PRSS2, RBM47, RNF130, S100P, SATB2, SLC2A10,
SMAD3, SRI, SRPX, TFF1, TFF3, VCAM1

Down-regulated or lower (27):
MAFB PRSS8 C3AR1 NQO1 COL4A5 IKZF1 LTF SELENOP CXADR PRG2 ZNF395 NVL S100A8 CREG1 FLRT3 ODC1 CITED2 YWHAZ PEG10 KRT15 SERPINA1 CD74 CRABP1 PTN DEGS1
CD24 S100A9

Gene list: LJP008 MCF7 24H-GSK-1059615-0.04
